# CA-07-KS70_1uM

Organism: Homo sapiens
Source: Harmonizome dataset NIBR DRUG-seq U2OS MoA Box Gene Expression Profiles
Set type: drug perturbation
Association: gene-drug perturbation associations by differential expression of gene following drug perturbation
Measurement: gene expression by RNA-seq

Dose=1uM, 5-(3-Chlorophenyl)-N-(2-(pyridin-2-yl)ethyl)imidazo[2,1-b][1,3,4]thiadiazol-2-amine, Pim-1 Kinase Inhibitors targeting PIM1 (Novartis, 58285725)

Increased expression (1):
RHOG

Link: https://pubchem.ncbi.nlm.nih.gov/compound/58285725
